Organism: Homo sapiens
Source: Harmonizome dataset LINCS L1000 CMAP Chemical Perturbation Consensus Signatures
Set type: small molecule perturbation
Association: gene-small molecule associations by differential expression of gene following small molecule perturbation
Measurement: gene expression by L1000 assay

Increased expression (254):
MGMT, TIMP1, ATPAF2, LCN1, KCNK15, TFR2, AGBL5, ADRB2, CD19, ARHGAP28, C8G, F10, SNX17, VTN, CPS1, HSD17B8, ITIH1, C5, C8A, CFHR2, ABO, PTPRU, CFHR5, AGTR1, STATH,
MMP10, SPAG6, PTGES, POU3F3, TSR2, HPR, CFHR4, NNMT, ARHGEF5, MSMB, SCN10A, THNSL2, DHODH, KCNB2, TRPC3, F9, SERPINC1, SERPINF2, ADH1A, ROR2, CFH, FMO3, PLG, RNF32, C1R,
OBP2A, SEC14L3, HROB, RCAN2, GLT8D2, GLP2R, SPIDR, RFXANK, KRT17, OTC, HAPLN2, DNAJC17, GBX2, MB, H1-1, BCKDHA, CFB, ZNF576, ITIH3, PSG5, GABRG3, HPD, PODXL2, PRR4, TSSK2,
NKX3-1, MRPL28, DCPS, KRT13, ANXA9, NEUROG1, HIRIP3, CRTAC1, ABCB4, SIX3, F2, PSTPIP1, AVPR1A, WNT3, SDC1, HSPB6, TLX3, HAO1, FGGY, HPX, PSTPIP2, URM1, MEGF9, DDB2, PNPLA4,
PAX1, CGA, SOX15, TLR6, SPON2, C4BPB, ASB13, MRPL41, NUAK1, CUEDC2, KRT5, AKR1C4, PRB3, MRPS31, SERPINA10, ST7L, TSSC4, RARRES2, HTR3B, TIMM17B, EFNA2, OR3A2, GRM4, SIX1, ASGR2,
TFAP2A, KCNJ12, FN3K, HCN2, APOC3, SLC13A4, PRR15L, C8B, ANAPC15, HAAO, PFKFB1, UPB1, PON1, MAP3K20, KCNJ3, POP4, NHP2, TNP1, CYP4F11, CDX4, LFNG, ACSM1, RARG, CASP1, NEUROG2,
NT5M, ABCB11, ETV2, MYLK3, ISL1, NPPC, PAGE4, TRIM29, TNNT3, CPN2, HSD17B3, FZD10, TTPA, HOXA7, PROS1, H2BC15, OXT, SPOUT1, H1-4, SLC2A2, LHX5, PRM1, NACC2, CAPZA1, CASS4,
ECH1, F7, SLC27A5, GABRA3, OARD1, TSSK1B, GPR68, CLU, MRPS27, SCN1B, MRPL24, SH2D4A, ZNF785, PRKAG1, SLC25A15, TEX28, F13B, TMEM209, RASIP1, H2AC18, ACADL, PAOX, GPX1, INO80D, CYP7A1,
ANGPTL8, NRAP, HOXD12, CCL16, CDC14B, BCAT2, HEMK1, EDA2R, CAVIN3, H2AC13, MPPED1, SOCS2, TYMP, ADAMTS8, MRPL48, GPR87, COX16, TRIAP1, PPP2R3B, C9, SOX21, ANKRD2, PRICKLE3, LAG3, NOL10,
BPIFA1, C6, PAAF1, WNT11, KRT23, OSR2, ZNHIT2, PCDHGA1, C22orf31, P2RX7, NEUROD4, ROBO1, NKX6-1, SHOX2, CHRNA4, MRPS15, ARB2A, TEX264, ELOVL6, HTR3A, ACKR3, EDNRA, IGFBP6, SLC38A4, TDO2,
RBMX, SLCO1B1, LIPC, CDO1

Decreased expression (165):
KCTD5, DENND4C, MLXIP, PDXDC1, SH2B3, PLCH1, ARHGAP17, EEF1AKMT3, YBX1, IFFO1, MAP2K1, MYO5C, COPA, SYNE2, NUMB, KDM5B, THOC2, TJP1, POFUT2, NPHP4, JOSD1, PHLPP2, GSPT1, FNDC3B, GABBR1,
HIVEP1, DHDDS, MYO9A, UBE3C, ZSWIM8, TASOR2, PDCD6IP, USP9X, FBXL12, CREB3L2, TIAM1, SH3BP5, PADI2, PLIN4, LLGL2, LRRFIP1, WASF3, ARHGEF6, ZNF281, ARHGEF18, TCFL5, VAV3, IGF2R, PILRB, AOC2,
NPIPA1, HMGXB3, RAPGEF2, PRDX1, FOXO3, USO1, RCOR1, SEC61G, SMOX, TRIP12, ZER1, TSPAN7, TEX2, CACNA1I, MAPK1, KCNA4, GPBP1L1, RNF11, DPP6, AKAP9, ABCD4, MIR9-1HG, GIGYF2, WDR45B, FRYL,
PHKB, BTN2A2, BMP8A, ZMIZ1, LSS, ANKRD17, SATB2, SLC25A5, SPAG9, SSH1, ENGASE, IQGAP2, SETD5, MBTPS1, CCL13, KDM3A, C2CD2L, LSM14B, MSRA, PI4K2A, MTMR14, TPR, GPATCH8, PTPRE, REPS1,
GORASP2, SEC24D, INPP4A, PRSS3, MERTK, ANKRD10, NUCLEOLIN, GFPT1, OPN3, GGA1, PIAS1, ZNF280A, LRRC59, GALNT12, MAGED1, SLC25A40, NINL, CCNT2, AKR1A1, EEIG1, LSR, NPAS3, DMXL2, EP300, ALPG,
PNMA8A, EDRF1, SLC35G2, DDX3X, RBMS1, CROCCP2, PKD1P1, PNRC1, GARRE1, MYH9, GOLGA4, AFF1, ACSL3, UCHL1, ZBED4, TESK2, PAQR6, CADPS2, KDM6A, SLBP, MTM1, RMND5A, PLOD2, JAG1, AHCTF1,
HIBCH, DDX46, SQOR, DGKD, TSPYL4, PFKFB2, CSGALNACT1, FAM117A, DHCR7, MKNK1, SLC18A2, RBM47, ARHGEF2, PLK3, AQP2

Gene list: BRD-K63354944
